# CPC014 A549 24H-BRD-A89907244-10.0

Organism: Homo sapiens
Source: Enrichr library LINCS L1000 Chem Pert
Set type: genes differentially expressed after treatment with a drug or compound
Resource: https://clue.io/

Up-regulated or higher (75):
UBR7 ATRAID NIPSNAP1 SLC25A46 HTR5A CAD PHACTR1 TCP10L3 PPFIBP2 PKLR OLFML2B AKAP5 FOXC2 CLN5 CLDN15 NR4A1 POLR1C EDEM1 ZCCHC24 ARHGAP35 QKI CYP4A11 CCL17 AK2 KCNMA1
ITGB2 DBP KATNA1 IGHM HK1 ACTB LMO4 WSB1 IQGAP1 ZRSR2 PPIA CCDC15 PATJ ALG12 LEPR PPP1CA HUNK NRP1 GNAI2 ATP2B1 HEATR1 GRM5 KDM6A ASAP2 HUS1
LHCGR NCAPD3 PTPN12 NPTN TEAD3 ACSF2 HLA-F-AS1 PDE4DIP CYP51A1 ZNF83 VAMP2 WNT7A CCP110 WSB2 APOE RAB3GAP2 WFDC8 CPN2 DGCR6L TCF12 GMNN FERMT2 DNM1L EN1 BBIP1

Down-regulated or lower (86):
CASKIN2 KLF3-AS1 ESRRA ERLIN1 NPBWR2 BABAM2 BCAT1 CD7 RETREG2 HCG4 CDC14B BCLAF1 CIB2 GFI1B ANKRA2 PTK2B BTC HNRNPH2 ANKRD12 EED PMP22 ADCY2 ADGRB3 GM2A ERAP1
KIFBP DEGS1 EPS8 CACNA1I GPX7 EIF1B CTR9 HDGFL3 CDK10 CDK2 LAGE3 CDHR1 ASS1 CIAO3 CEP135 HMBS DAXX CABIN1 EPHB2 PPID CD81 AGRN NALF2 GCAT CCL8
CALM1 ASIC3 FOLH1 ACTB ATXN7L1 AMZ2 ESS2 CLN3 TMEM97 CPNE6 JMJD6 STAT5B QTMAN CAPNS1 CFLAR FGA EHD1 CALCOCO1 ENPP1 DYNC2LI1 GTF2E2 CES3 ADCY1 PTPN13 PSME2
AKR1C1 DFFB ECEL1 GBP2 CCNC CCDC81 FIRRM CAPRIN1 ATP6V1D STAMBP DUSP3
